Organism: Homo sapiens
Source: Harmonizome dataset Carcinogenome Chemical Perturbation Carcinogenicity Signatures
Set type: small molecule perturbation
Association: gene-small molecule perturbation associations by differential expression of gene following small molecule perturbation
Measurement: gene expression by L1000 assay

Increased expression (48):
- EML3 (EMAP like 3)
- PROS1 (protein S)
- PTGS2 (prostaglandin-endoperoxide synthase 2)
- SLC25A13 (solute carrier family 25 member 13)
- CDPF1 (cysteine rich DPF motif domain containing 1)
- UBE2W (ubiquitin conjugating enzyme E2 W)
- RECK (reversion inducing cysteine rich protein with kazal motifs)
- IKZF1 (IKAROS family zinc finger 1)
- RGS2 (regulator of G protein signaling 2)
- CENPT (centromere protein T)
- SMNDC1 (survival motor neuron domain containing 1)
- ABCA8 (ATP binding cassette subfamily A member 8)
- TCFL5 (transcription factor like 5)
- CCL14 (C-C motif chemokine ligand 14)
- LDB2 (LIM domain binding 2)
- SQOR (sulfide quinone oxidoreductase)
- ZNF544 (zinc finger protein 544)
- ARL2BP (ARF like GTPase 2 binding protein)
- GOLT1B (golgi transport 1B)
- MYL9 (myosin light chain 9)
- TAOK1 (TAO kinase 1)
- ADM2 (adrenomedullin 2)
- ATP6V0D1 (ATPase H+ transporting V0 subunit d1)
- CYCS (cytochrome c, somatic)
- ZNF586 (zinc finger protein 586)
- LMF2 (lipase maturation factor 2)
- SKIC8 (SKI8 subunit of superkiller complex)
- H1-3 (H1.3 linker histone, cluster member)
- SKI (SKI proto-oncogene)
- ATMIN (ATM interactor)
- TIMM17B (translocase of inner mitochondrial membrane 17B)
- SLC25A16 (solute carrier family 25 member 16)
- GDPD2 (glycerophosphodiester phosphodiesterase domain containing 2)
- GNG11 (G protein subunit gamma 11)
- CHP2 (calcineurin like EF-hand protein 2)
- WASHC5 (WASH complex subunit 5)
- MRPL11 (mitochondrial ribosomal protein L11)
- TOE1 (target of EGR1, exonuclease)
- XAF1 (XIAP associated factor 1)
- COMP (cartilage oligomeric matrix protein)
- KDM8 (lysine demethylase 8 (putative))
- ISYNA1 (inositol-3-phosphate synthase 1)
- PRKACB (protein kinase cAMP-activated catalytic subunit beta)
- PLIN1 (perilipin 1)
- ZNF268 (zinc finger protein 268)
- DYRK3 (dual specificity tyrosine phosphorylation regulated kinase 3)
- MACO1 (macoilin 1)
- TXNL4B (thioredoxin like 4B)

Decreased expression (34):
MAPKAPK3, TNIP1, ENOPH1, CD58, ANXA2, CLTC, CAB39, CREG1, CRTAP, CASC3, KIF20A, TM9SF2, CLPX, GTF2E2, ALDH7A1, MAP3K4, ALDOC, FBXO7, SCAND1, CD81, OXA1L, COPZ1, ARFIP2, BAG3, UBE2C,
SLC25A4, STX10, CMTM6, PSMD2, TSPAN3, GLB1, CCDC170, ERO1A, MAP3K2

Set: CRCGN015_MCF10A.WT.HP_24H:A19
n-[4-(5-nitro-2-furyl)-2-thiazo?lyl]formamide 98.33 um perturbation at 24 h in MCF10A.WT.HP (Carcinogenome)
